Perturbed factor: TAL1 (DataSet_01_152)
Species: Homo sapiens
Database: KnockTF
Method: differential expression after knockdown or knockout of a transcription factor or cofactor; direction is not given

Most changed genes, in the source's order (500):
FABP4, IFIT2, NMRAL2P, RSAD2, CCL20, GEM, SEMA3A, ZNF596, HMOX1, LAMB4, LRRC17, DDIT3, HSPA4L, CCL5, NAV3, IFIT1, GNAQ, MX2, AADAC, NIPSNAP3A, IL7R, KYNU, TNFAIP3, TLR3, H4C8,
USP12, TXNIP, BST2, PRTG, CD200, VIP, IFIT3, ARRDC3, HSPB8, DSEL, KBTBD8, RPE, NR1D1, CRYZ, IFITM1, PCDH10, IFIH1, BIRC3, ARRDC4, SULT1E1, IFRD1, NEFM, MCTP1, HDAC9, PRKAA2,
RPS23, PRDM1, RRAD, SHISA3, HBB, HLA-F, DNAI3, GNPNAT1, OAS3, BTG2, GLCE, FAS, REEP3, FLACC1, CMPK2, ALDH1A1, KIT, COL12A1, IL18RAP, ZNF79, H2BC5, CXCL11, SAMHD1, STC1, PEG10,
E2F7, SAMD9, LNPK, ESF1, C5orf24, BPNT2, ARHGAP42, DPH3, OAS1, CD68, CXCL10, SECTM1, GPAM, SERPINB2, FST, RBL2, TNFRSF10A, SPDYA, ABCA6, TAGLN, RPL22L1, SREK1IP1, CCDC91, ZNF438, TAF1A,
TSPAN13, NPC1, LY6E, RRAGD, ARHGAP28, RPL31, CYFIP2, MPZL2, ZNF706, KRAS, RNF213, NRG1, TSPAN15, PRKAB2, DCP1B, PAPOLG, TRIM59, APOBEC3G, SP110, RPL15, H2BC12, CCDC190, ATF3, ZCCHC4, PMAIP1,
FERRY3, GBP4, CENPK, INA, LOC339803, FLT1, VCAM1, PFN2, MYH10, FBXW7, ZNF770, SULF1, GSTA4, SRFBP1, DOCK10, TRAF1, NRXN3, CDK1, IDH2, ITGB8, DIPK2B, GLIPR2, ART4, POLR3G, PSMB9,
SLC15A3, DCAF16, AK5, HACD4, C1GALT1C1, IRAK2, NOX4, HMCN1, ZNF260, GCNA, LGALS9, PEBP1, ARL5A, IFI30, CEACAM1, LIF, PTGR3, ATP1B3, MX1, RNF170, STX1A, GPNMB, H2BC7, CHML, PSTPIP2,
XPC, RASA2, NTN4, KITLG, RPS6KA5, BBS10, RPL22, LGALS3BP, RIOK2, ZC3HAV1L, ZNF33B, PEX12, ERCC4, RIGI, ALKBH1, EPM2AIP1, RASSF2, DYNLT3, FOS, SRP9, RSPO3, PMEPA1, IFI35, PPP1R15A, EPSTI1,
DDX20, H2BC11, ATP13A3, MTX3, IL1A, ATL3, CCNG1, LINC02915, BET1, ARL15, UBR1, WDR74, GULP1, TG, TBC1D2, IRF6, SULT1B1, PTGIS, ADAMTS18, MOAP1, SELPLG, ABRAXAS2, MOSMO, CYYR1, PHF11,
MLKL, CXCL6, AP3M1, CPNE5, XAF1, CALU, F2RL2, LPXN, CEP55, TOP2A, H2AC19, CEP350, MRPL39, OBI1, FBLN5, CHAC1, SULT1C4, VTI1B, GASK1B, EIF2AK2, ZNF343, SLC40A1, LYSMD3, ADD3, MLLT3,
USP18, ATXN7L1, OLAH, ANGPTL4, ADAM19, ABHD4, IFI44L, PTDSS1, HNRNPR, CHRNA1, PPIA, CCDC80, ALKBH8, CEP68, SLC7A7, PSMC3IP, IFNE, NEGR1, UBE2L6, FBXO32, FOSL1, CRIPT, EGR3, C22orf46P, CHURC1,
SMAD2, FRRS1, SERTAD4, PARP9, NOCT, FABP5, ZNF578, CABYR, EIF3F, TUT7, NSUN6, PIWIL4, IFI6, TEAD2, LMBRD2, ZNF594, BDNF, TAF4B, KLHL13, MIR181B1, DIXDC1, CHST1, ASCC3, POU2F1, C1orf198,
B3GLCT, NOPCHAP1, KIF23, GPATCH1, ZNF143, ISCA1, TLE4, GABARAPL2, SNORA75, H2BC21, POLR3A, MRPL42, RPS9, C6orf120, PHACTR1, PRSS23, SKA1, DACH1, RAD51C, TTC39B, EFNA4, PPP2R3A, MTF1, IFI44, TRIM69,
NDRG1, RNU4ATAC, DIRAS3, TSC22D3, CWC22, SDAD1, OTUD3, RRP12, INTS2, ELP4, USP15, BZW2, TRIM21, CDKL4, FLRT2, SRBD1, LCOR, RTL5, ESCO2, ANLN, MGA, YPEL1, GEMIN5, TAL1, B3GALNT1,
NOP2, KLHL4, GPR146, GET1, RRP15, DDX10, H3C2, ABHD5, PPP1R10, HES1, RHOBTB3, PNPT1, SP140L, LPAR6, ZFP36, FKBP7, SLC16A6, MMP16, POLG2, TWNK, RCL1, LYAR, ZC3HAV1, ELAVL1, MLH3,
TPM2, EGFR, PSMB8, HAPLN3, HSPA1B, CPA3, F2R, SOD2, MAP3K2, DEGS1, RFX7, SKA2, FRZB, TRIP11, FNBP1L, TSPAN18, HOXA9, SLC7A14, P4HA3, RICTOR, RPSAP52, RAB23, DAXX, FUBP1, CHORDC1,
CALD1, RPF2, RAB18, THUMPD2, PPM1D, GJA4, MKI67, LETM2, GPRC5B, ZBTB43, KDM4D, DHX58, DSP, DCPH1, ISG15, TAP1, TGFB2, USP37, PTGS1, SNORD25, BMP4, HIVEP2, MRTFB, RPAP2, ITPR2,
SERBP1, HELZ, PRPF38A, PDGFC, ZBTB40, TAPT1, LTBP2, HSPA1A, PCDH18, SNX16, ULBP1, MTO1, NOL8, LDB2, MFAP2, ST8SIA4, GADD45A, ABTB2, PRKRIP1, EFL1, TIA1, GIMAP2, NOSTRIN, UPF2, AP3S1,
RPL23AP53, NRARP, RPL27A, PDSS2, POLR1D, GBP2, CUL4B, ZNF571, RNF41, STYX, GCLM, RBM27, UTP15, NEK10, RPL13, BMX, NAV2, RORA, MSRB3, PLAAT4, KLF4, NAA25, EDIL3, ADAM32, PLLP,
CXADR, PODXL, TUBE1, SPCS3, OSGIN1, ACER2, GDF9, SINHCAF, STC2, CTH, CHD2, LIMS1, KPNA5, STX11, PDCL, ZNF473, LPIN1, SEMA3G, SNORD1A, ECHDC1, LINS1, CCRL2, PSAT1, POLR1B, CUZD1
